IPPK
Homo sapiens, Harmonizome dataset CM4AI KOLF21J CRISPRi Gene Perturbation Atlas

inositol 1,3,4,5,6-pentakisphosphate 2-kinase. The protein encoded by this gene is a kinase that phosphorylates position 2 of inositol-1,3,4,5,6-pentakisphosphate to form inositol-1,2,3,4,5,6-hexakisphosphate (InsP6). InsP6 has a variety of functions, including stimulation of DNA repair, endocytosis, and mRNA export. [provided by RefSeq, Nov 2010] (NCBI Entrez Gene Database, 64768)

Set type: gene perturbation
Association: gene-gene perturbation associations by differential expression of gene A following perturbation of gene B
Measurement: gene expression by RNA-seq

Increased expression (238):
IRF8, ABCC2, HTR6, ALOX15, SERPINA10, PLIN1, PLIN4, CABP4, CX3CL1, BTC, TM4SF5, ENPP6, RNF17, TMPRSS11F, MAGEB1, CCDC17, TUBA3D, PCDHA7, FOXD1, ATP13A5, ZNF98, KLHL35, HNF4A, NDRG1, NOD2,
OR10A4, C1orf146, HCST, MS4A15, MS4A14, DLX4, F2, FOXJ1, SPINK13, SPINK14, HEPHL1, C3orf22, STRA8, OTUD6A, ADTRP, KCNJ1, PAX5, SLC22A13, FETUB, MSC, FNDC7, TNFSF13, PBOV1, KCNMB1, PRDM12,
TNFRSF1B, SPATA31H1, PHF24, MT3, PTH1R, ROPN1B, CLDN16, ALX4, SIM1, TCERG1L, PDC, HR, CCDC9B, CFAP65, H2AC6, ADAMTSL4-AS2, CSP2, LOC124902436, H3C14, H2BW2, INSYN2B, CCDC163, RTL9, CBLIF, LORICRIN,
PAPOLB, SRPK3, GTSF1, CCR8, CCR3, NPFF, SLC12A3, SPATA31G1, ZNF575, C1orf162, TACSTD2, CATSPERD, RBM44, PGA4, OOSP1, TTR, GATA3, MS4A5, DLK1, WDR93, PXDC1, ASIC4, PNPLA1, LRRC70, IL7R,
LDHAL6A, BCAS1, ACKR2, STMND1, ANKRD33, TMIGD3, CD177, CFAP47, KRT17, PCDHGB2, PLGLB2, NUTM2F, SCN3B, TRPM8, ASAH2, DLX3, LRRC74A, FNDC1, DEFB134, SLITRK3, SPHKAP, ANKS4B, CTF1, ABCG8, SERINC4,
SPINK9, AKNAD1, SLC6A13, CPA2, IFNL4, ODF1, DRD5, SLC52A1, CRHR1, HCK, ERICH4, CEBPA, KISS1, IL1A, HSD17B13, ULK3, GSTT2B, DGCR6, APBB1IP, KLLN, IL17C, VWC2L, ICAM4, NEUROD4, NFE2,
MEIG1, OR5A2, CCNI2, GPR78, SERPINB3, ADAM2, FGF7, PLA2G2C, KCNA7, GPAT2, CHRNB4, SIDT1, ANPEP, SLC25A31, IDI2, ARGFX, C10orf90, NICN1, AMDHD1, PADI1, KCNH3, TRAM1L1, GPR68, PF4V1, NOP9,
DTD2, DHFR2, DENND1C, CCK, NPY, DDHD1, WAS, VASH1, ABCB7, RGS7BP, NETO1, SNX4, C17orf75, MAP3K9, TRIM47, MPHOSPH10, BRMS1, NOS3, ANKRD61, VSIG10, SBDS, DDX50, TGOLN2, EPOP, CTSO,
PTGER3, NTS, PDCD4, C1orf35, C5orf22, RASSF6, NOL3, HLA-DMB, COBLL1, CRY1, MAGED2, DPP8, METTL8, NUDT17, FZR1, ESRP2, CEBPZOS, MAGI1, ADCY4, ZNF462, MPC2, AGK, DCLRE1C, PATZ1, ABCC8,
MND1, ACAT1, AP4S1, NF1, PPP2R2A, SETD6, DRC10, REEP4, EXD2, VPS37B, SF3A1, IPO9, FAM171A1

Decreased expression (123):
LOC124904542, SPOCD1, FCRL5, SHISA7, LCN15, BMP4, MPP4, CD70, LXN, EYA4, MYCN, CCDC74A, C19orf84, TNFSF9, TULP1, ABHD1, PKLR, HHIP, ACCS, ADRB2, SLC46A1, CLTRN, NIBAN3, NHLH2, NBPF10,
DDTL, CASKIN1, FAM162B, TMCO4, SVEP1, LBHD1, SBK2, SIX1, CD5, CFAP70, DNAJC5G, TOR4A, PI15, DCAF12L1, G0S2, KLHDC8A, GPR146, AQP3, PCDHAC1, AMN, AMH, ANKRD65, NOX3, RANBP3L, KLK8,
SLC14A1, HTR1A, RSPH10B2, GRIN3B, GNA13, PENK, EXD1, COA7, ICOSLG, TMSB4X, SLC17A5, MUC12, TBC1D8, CDK2AP2, ST6GALNAC4, TRIP4, RTF2, PTGES, BCL6B, CASP10, ADAMTS8, CCR5AS, IL15, AMMECR1L, VEGFB,
FBXO30, ISG15, ZNF830, TM7SF3, SRD5A1, PREB, NABP2, ANKRD11, MAT1A, TTC21A, SPESP1, SPARCL1, PNPLA7, CAPN13, SLC25A37, ECH1, RAB1A, SLCO2A1, TRIM54, SLC71A2, TMEM108, RECQL5, IL7, C19orf47, TENT2,
RAB8A, DKK3, SVBP, ZNF692, ZNF888, INTS15, PPP3CB, CCDC25, IGSF21, NDUFA1, CCNK, DBP, DTX3, PRPF18, SPMIP4, NENF, KLKB1, MACC1, C1RL, MLX, DBI, SBF1, DCTN1
